Organism: Homo sapiens
Source: KnockTF
Method: differential expression after knockdown or knockout of a transcription factor or cofactor; direction is not given

Most changed genes, in the source's order (500):
CXCL8, CGB5, CGB1, CSF2, TGFBI, LHB, SERPINE1, COL5A1, COL4A1, SCG5, COL7A1, DMBT1, CSF1R, CXCL2, ADAM19, ALOX5AP, COL6A3, NFKBIA, KRT17, CST1, ANGPTL2, AFAP1L2, EGR1, IL1B, CLIC3,
IL6, IL24, PODXL, EPHA4, ANXA8, COL1A1, RHOD, PTGS2, BIRC3, ANGPTL4, MALL, FSTL3, ULK1, NUAK1, CGB3, CXCL1, KYNU, LFNG, LAMC2, CHST3, PLEK2, CTXN1, KRT7, SYT11, CGB8,
CCL20, CEBPD, THBS1, TPM1, IFIT1, DDIT4, NCOR2, IL1A, PHLDB1, LMCD1, GDF15, MYO10, CRIP2, PRSS3, ADTRP, PTGES, CD59, TRAF1, COL4A2, NREP, EPHB2, TNFRSF10D, PLAU, OASL, DDIT3,
SGCA, NDRG1, SNAI2, SAMD9, DUSP5, NFKBIZ, PTPRK, ZC3H12A, ADIRF, ERN1, DNAJB2, IFIT2, TBC1D2B, PLPP4, POMT2, MXD4, TNFAIP3, PPP1R15A, RELB, FLRT2, COL4A5, AXIN2, GALNT10, NPC2, SERTAD2,
EML3, ZNF467, CDA, TNIP1, PLCH2, SRPX, NEDD4L, DAAM1, HSF2BP, ADRB2, FCMR, ITGB4, HTRA1, MAD1L1, ASNS, SDC1, OTUB2, PDGFRB, SPDEF, RPL29, ZFP36L1, SPSB1, JAG1, PLSCR3, FAM43A,
IL11, ZDHHC1, GADD45A, GRB10, CH25H, ATF3, STK38L, WFDC3, BAMBI, PRRG2, FBXO28, IGFBP1, ITGA5, FBP1, CTH, MLLT11, POLD4, PRICKLE2, TP53I3, PTK2, TAGLN2, NFKB2, CACNB3, JUP, TAX1BP3,
SMOX, RAB31, TIMP1, OAS2, SH3KBP1, CDS1, FAM24B, COL18A1, SMAD7, PCOLCE2, TM7SF2, ODZ3, SOX4, SMIM14, TAF15, PRKCH, STEAP3, CD151, REEP6, TUFT1, SPRY1, SMAD6, CCL5, UCN2, ADORA2B,
NECTIN3, MYH16, TNFAIP2, NT5E, TIAM2, PROSER2, ISG15, PDE2A, IFI27, ENO3, PSMD2, SOD2, CMTM3, CPS1, DRAP1, SIDT2, ALG14, CST6, NAV1, LONRF1, NRBP2, PFKFB4, NES, ZNF185, CYB5D1,
PRSS2, SHANK3, CD83, ALDOC, C19orf33, TIMP2, RFESD, IFIT3, LYL1, ATP13A2, RAB38, ZFP36, CYBA, CYP26B1, E2F7, MBOAT2, TRIB1, IGF2BP3, CDKN1A, RASD1, MFGE8, ARHGEF2, EFHD1, TNFRSF19, IFI44L,
CLDN1, NFKBIE, CEP95, SERPINH1, ITGB5, GMFG, MAP3K6, CCDC74A, MAN2B2, PLXNA1, MLPH, UPP1, S100A16, GALR2, ZNF358, LAPTM5, PPIC, SPHK1, DAW1, CYP2E1, GPR17, DDX10, IGFBP7, ARNT2, KBTBD11,
NR2F1, CTSB, TXNRD1, IFI44, ANXA8L1, SRGN, TFB1M, BMPR2, PCED1B, APP, MUC1, PPM1E, OLFML2A, CRADD, PRSS23, ARHGEF18, OCIAD2, USP49, LTB, PLOD1, PDLIM7, WFS1, NET1, RIPK2, GPR162,
RASSF7, PIGQ, LMTK3, LCN2, GDPD5, PKIA, LAMB2, PLCG2, LIMA1, COXFA4L3, CDR2L, PDGFC, PPP2R2C, CCDC24, STING1, EVI2B, SIN3B, CHCHD6, CLSTN1, RND3, MYH15, RRAS, CPT1C, SDC4, WNT5B,
AK1, SHB, DOCK2, CSNK1G2, HERC6, CEBPB, COL6A1, EVI2A, NUAK2, LIAS, KLF9, ISOC1, HSPA4L, TNNT1, EHF, NMT1, MAP3K5, SLC35F2, SMAD3, NEDD9, UPF3B, SERPINB8, TNFRSF12A, CXXC5, PIM3,
BEX2, PSAT1, MTHFD2L, H1-2, LIF, CRY1, POFUT1, KRT19, B4GALT7, GPX3, DCBLD1, ATP1B2, FAXDC2, PCK2, H2AC18, BTBD6, DDOST, IRF7, PPP1R13L, PTPRR, NFE2L3, FOSL1, CARS1, CSF3, CKLF,
PTHLH, TUBB2B, ELOVL6, GTF2F2, UBTD1, LTBP3, ANKRD9, UGCG, FHOD3, MCTP1, RAB40B, SARAF, SDCCAG8, CHURC1, SLC1A5, FURIN, TPCN1, SPATA20, FOS, NME3, GSTZ1, ZNF69, STK36, FGFBP1, EEIG1,
PRKAG2, DPYSL3, SQSTM1, ACO1, IRAK2, PDXK, NT5DC3, MAMDC2, JARID2, GAS6, DHRS1, DBNDD1, XYLT2, STAT5A, PYCR2, CNIH3, SLC7A11, IL13RA1, NPC1, BIRC2, NCF2, SUPT3H, ITGA6, RGS4, FRMD4A,
ABCA1, IL12A, ZDHHC8, MSLN, GDAP2, APIP, SPSB3, MRPS30, ATP6AP1, LAMB1, GPSM1, FN3KRP, TMEM71, PROS1, JUNB, RIOK1, UBE2S, ABL1, SRP19, MISP, GFOD1, DUSP1, ARMCX2, PCGF2, NOC3L,
SAA1, MYC, S100A3, CNKSR3, PLEKHA1, MXRA7, CAP2, IGFBP6, C9orf152, FIBCD1, TAP1, VPS51, ADM, CAPN1, FOXA2, CCND1, CEP20, CARD10, CST4, TSPAN17, PBX3, IKBKE, GSN, CDK5, PITX1,
CERK, TTC32, G0S2, NFAT5, PLS1, RPL36A, CD63, SLC12A9, EEF1A2, HKDC1, GNPDA1, S100A13, LGALSL, NRROS, HMGB3, CYBRD1, FOSB, KISS1, HMMR, DPY19L1, BRAT1, GAS2L3, CTSL, SH3BGRL2, SLC9A1,
CUEDC2, CPA4, RAB11FIP5, CTNNAL1, LIG3, ZNF143, MOK, JUN, PLD3, INPPL1, BMP4, GRN, TEAD2, PHLDA1, TSPAN3, KCNN4, SLC43A3, NME4, SNTB1, LIPG, PIK3R2, RBBP9, PAK1IP1, EFEMP1, PEX11B

Perturbed factor: HMGA2 (DataSet_03_125)
